Organism: Homo sapiens
Source: Harmonizome dataset Tahoe Therapeutics Tahoe 100M Perturbation Atlas
Set type: drug perturbation
Association: gene-drug perturbation associations by differential expression of gene following drug perturbation
Measurement: gene expression by RNA-seq

Increased expression (100):
- CD55 (CD55 molecule (Cromer blood group))
- MUC16 (mucin 16, cell surface associated)
- CEACAM5 (CEA cell adhesion molecule 5)
- TXNRD1 (thioredoxin reductase 1)
- EGFR (epidermal growth factor receptor)
- MMAB (metabolism of cobalamin associated B)
- ITGA2 (integrin subunit alpha 2)
- IGF2 (insulin like growth factor 2)
- SMYD3 (SET and MYND domain containing 3)
- KYNU (kynureninase)
- NAV2 (neuron navigator 2)
- STXBP5 (syntaxin binding protein 5)
- MAGI2 (membrane associated guanylate kinase, WW and PDZ domain containing 2)
- PSD3 (pleckstrin and Sec7 domain containing 3)
- NKD1 (NKD inhibitor of Wnt signaling pathway 1)
- MACF1 (microtubule actin crosslinking factor 1)
- GPCPD1 (glycerophosphocholine phosphodiesterase 1)
- RBM47 (RNA binding motif protein 47)
- MYOF (myoferlin)
- AGAP1 (ArfGAP with GTPase domain, ankyrin repeat and PH domain 1)
- NUP58 (nucleoporin 58)
- CHD9 (chromodomain helicase DNA binding protein 9)
- ZNF654 (zinc finger protein 654)
- NBEA (neurobeachin)
- PDE10A (phosphodiesterase 10A)
- NALF1 (NALCN channel auxiliary factor 1)
- RSAD2 (radical S-adenosyl methionine domain containing 2)
- EFNA5 (ephrin A5)
- ATXN1 (ataxin 1)
- ASAP1 (ArfGAP with SH3 domain, ankyrin repeat and PH domain 1)
- STK17A (serine/threonine kinase 17a)
- EHBP1 (EH domain binding protein 1)
- POU2F1 (POU class 2 homeobox 1)
- MAML3 (mastermind like transcriptional coactivator 3)
- ZNF292 (zinc finger protein 292)
- STEAP4 (STEAP4 metalloreductase)
- RNF213 (ring finger protein 213)
- DIAPH2 (diaphanous related formin 2)
- IMMP2L (inner mitochondrial membrane peptidase subunit 2)
- TBL1XR1 (TBL1X/Y related 1)
- JARID2 (jumonji and AT-rich interaction domain containing 2)
- LPP (LIM domain containing preferred translocation partner in lipoma)
- ASAP2 (ArfGAP with SH3 domain, ankyrin repeat and PH domain 2)
- CEACAM6 (CEA cell adhesion molecule 6)
- HOOK2 (hook microtubule tethering protein 2)
- MAPK8 (mitogen-activated protein kinase 8)
- YAP1 (Yes1 associated transcriptional regulator)
- GPHN (gephyrin)
- THSD4 (thrombospondin type 1 domain containing 4)
- AHNAK (AHNAK nucleoprotein)
- PKN2 (protein kinase N2)
- HP1BP3 (heterochromatin protein 1 binding protein 3)
- MED13 (mediator complex subunit 13)
- TANC2 (tetratricopeptide repeat, ankyrin repeat and coiled-coil containing 2)
- NLGN1 (neuroligin 1)
- NEBL (nebulette)
- FBXL17 (F-box and leucine rich repeat protein 17)
- ARHGAP32 (Rho GTPase activating protein 32)
- LDHA (lactate dehydrogenase A)
- TM9SF3 (transmembrane 9 superfamily member 3)
- CTBP2 (C-terminal binding protein 2)
- ZNF638 (zinc finger protein 638)
- HIVEP2 (HIVEP zinc finger 2)
- PLAUR (plasminogen activator, urokinase receptor)
- CHD1 (chromodomain helicase DNA binding protein 1)
- TANC1 (tetratricopeptide repeat, ankyrin repeat and coiled-coil containing 1)
- RIGI (RNA sensor RIG-I)
- RTN4 (reticulon 4)
- B2M (beta-2-microglobulin)
- ATXN2 (ataxin 2)
- COPB1 (coat protein complex I subunit beta 1)
- CD44 (CD44 molecule (IN blood group))
- SEPTIN9 (septin 9)
- SREK1 (splicing regulatory glutamic acid and lysine rich protein 1)
- RGS6 (regulator of G protein signaling 6)
- SLK (STE20 like kinase)
- UGCG (UDP-glucose ceramide glucosyltransferase)
- PHLDB2 (pleckstrin homology like domain family B member 2)
- ITGA6 (integrin subunit alpha 6)
- UBE3C (ubiquitin protein ligase E3C)
- LMO7 (LIM domain 7)
- ROBO1 (roundabout guidance receptor 1)
- CEMIP2 (cell migration inducing hyaluronidase 2)
- ATP11A (ATPase phospholipid transporting 11A)
- FAT1 (FAT atypical cadherin 1)
- JMJD1C (jumonji domain containing 1C)
- CHD7 (chromodomain helicase DNA binding protein 7)
- RFX7 (regulatory factor X7)
- ANLN (anillin, actin binding protein)
- MAP4K3 (mitogen-activated protein kinase kinase kinase kinase 3)
- MCTP2 (multiple C2 and transmembrane domain containing 2)
- BRWD1 (bromodomain and WD repeat domain containing 1)
- NCKAP1 (NCK associated protein 1)
- FN1 (fibronectin 1)
- FNDC3B (fibronectin type III domain containing 3B)
- APBB2 (amyloid beta precursor protein binding family B member 2)
- MAP3K2 (mitogen-activated protein kinase kinase kinase 2)
- HERC4 (HECT and RLD domain containing E3 ubiquitin protein ligase 4)
- PHF3 (PHD finger protein 3)
- CEMIP (cell migration inducing hyaluronidase 1)

Decreased expression (100):
FTL, GAPDH, TMSB10, RPL35A, IFIT2, TPT1, STAU1, MT2A, DSCAM, PTMA, HSP90AA1, SRPK2, RPL12, YWHAZ, ANXA2, TAX1BP1, VIM, RPS8, PTPN12, AKAP12, S100A10, KDM2A, LOC112694756, MGAT5, PKM,
FTH1, PABPC1, MCL1, EPS8, TRA2A, RPLP1, B4GALT5, ERC2, RPS19, UBC, MYO1E, RPS3, EXT1, FNIP1, RPL23, YWHAB, ACSL3, HSP90AB1, DGKD, RORA, S100A6, ERN1, KRT17, SYNE2, ELL2,
HNRNPC, AFF1, RPS4X, INTS6, ARIH1, PPP6R3, RPL31, AFAP1, RPS6, DICER1, RNF19A, VMP1, NPTN, NCOA7, POTEF, RPS13, TAOK3, NR3C1, UBR5, ARF1, TMSB4X, RPS24, RAD21, IFIT3, MAP4K4,
PDE4D, MARCHF6, LRBA, LUC7L2, MYO6, MAP4K5, CD2AP, ARHGEF12, RAB3GAP1, TSC22D2, MYL12B, TMEM41B, NEDD4L, F3, GNA13, RPL36, DLG1, IL6ST, ATP2C2, SMCHD1, PPHLN1, USP53, DYRK1A, PIK3C2A, EIF3E

Gene set: Perindopril (erbumine)_NCI-H2122
Perindopril (erbumine) perturbation in NCI-H2122 cell line (Tahoe Therapeutics)
